Set: GSE158834 2 V 3 PALMITIC ACID HUMAN
Species: Homo sapiens
Database: Enrichr library RummaGEO DrugPerturbations 2025
Study: GSE158834
Set type: genes differentially expressed after treatment with a drug or compound
Resource: https://rummageo.com/

Up-regulated or higher (751):
NPIPA2, IGHMBP2, TJP1, LARP1, NEDD4L, CALCOCO1, TEX15, ZNF441, DARS1, PCSK7, CTBP1, ZNF730, CLCN4, NOL8, ZNF470, PSMD2, RNF122, ZNF429, TOM1L1, KLHL41, DBF4B, GREB1L, TTBK2, CA2, ZFP41,
THNSL2, TXNL4A, UBA5, TRAPPC10, RAP1GAP2, ZSCAN26, ENKD1, FIRRM, SCAF4, MAP1LC3B, DNM2, ANKRD40, LSM14A, CCDC32, MPPE1, BATF3, PXDN, PDPK1, NRIP1, DGKZ, DNAJC15, SMG8, MIGA2, WIF1, CPQ,
NPC1, PXMP4, SLC29A3, PTTG1IP, FANCB, ARHGEF5, ZNF214, NECAP2, JRK, ZNF563, EFNB2, VAMP7, ATF7IP2, NPY1R, LZTFL1, MMGT1, NHLRC1, ZDHHC19, GATD1, AGFG1, PXK, JUN, PPM1B, CDIPT, IRF2,
MED23, CHAF1B, CCDC120, ZNF93, EFR3A, CSTF2, KLHL17, FAXDC2, SAMD9, KIF3C, CCNI, NR3C1, RBM41, PITPNM1, KIF19, CBR3, ASXL1, SKI, LAMA4, TYK2, ZNF275, LRTOMT, RFX1, ZNF813, ZFTRAF1,
EMILIN2, PCGF3, ZNF181, MTREX, CYTH2, TOR2A, FNDC1, GM2A, FAM193B, C17orf75, CTSZ, ZNF726, USP21, NCOA4, CRACR2A, ZNF768, KLRG2, SUPT5H, MIB2, HIRIP3, KDF1, STAT1, ZNF440, KCTD20, TAF8,
RB1CC1, GOLGB1, EML6, NPHP4, CDC6, DSTN, POLK, VARS1, JUP, GORASP2, LAMP2, DCLRE1A, ZNF671, GTF3C1, TMBIM1, GEMIN5, MAP2K6, GGH, HAX1, ZC3H15, ZNF100, ADGRB3, RASL10B, MAP2K7, DSG2,
UBALD2, PLAG1, NME6, CACFD1, TFG, MED12, LPCAT2, ZNF148, POFUT1, ZNF83, PKP4, SGCZ, RABGGTB, ASPHD1, PHF20L1, HIF1AN, NDST4, ZNF358, ZWINT, NRP1, TEX2, GINS2, KIF4A, LAS1L, RNASEH2A,
ZNF696, MLLT1, WDR75, USP54, NATD1, CLCN7, EOLA2, BRD3OS, MCM3AP, FA2H, TMCO4, CASP9, HEMK1, CDK11A, EPG5, CTIF, TMX4, EIF4A2, C5orf63, PCYT1A, EGR1, KIDINS220, COL4A6, GNA11, LMNA,
ARAF, ZNF473, KDM2A, GMIP, CCDC22, TMEM214, HEXIM1, ZNF500, ILRUN, CTNNAL1, PGBD1, IFT46, DUSP8, MBTPS2, YWHAB, PLAGL2, DHX40, DPYSL4, ATG2A, TAFAZZIN, RAD18, PCMT1, SLC25A43, ARK2N, FOXD1,
TSR2, MPZ, NIPAL2, FAM111B, SEC16A, RBL1, MROH1, REPS2, DMXL2, ABRAXAS2, DEPP1, DOK6, PEX14, PKIB, ZNF491, E2F8, TUBGCP4, GTPBP2, GRN, MYEF2, ZNF106, MFSD1, PIGN, GSPT1, FILIP1,
CELSR3, MEN1, RAPGEF1, TFE3, MBD1, ALDH1L2, BEX4, TUT1, HCFC1, RAD21, MAP1LC3A, SLIT2, DPEP2, RXRB, TRMT2B, CCDC28A, DSEL, BEX2, EPS8L1, DUSP3, HELZ2, IFIH1, RNF13, HGS, AUP1,
ZDHHC9, LRCH4, H2BC11, PCDHA10, NUMA1, AFAP1L2, EEFSEC, ZNF703, TRAF6, MPZL2, TPGS2, USP7, PPIC, CASP8, CD27, ARHGEF28, MAP3K4, INTS8, SLITRK5, KATNB1, SMARCE1, PLK1, GNL3L, AAMDC, EDIL3,
SLC9D1, BASP1, UBA3, RPS6KA4, DCAF12, ZFYVE28, ZIC2, PRPS2, ARMCX5, CACTIN, IFTAP, WIPI1, ITPR3, LSM6, GMPS, BCHE, MSR1, NUP205, RBM39, ULK1, MARCHF8, CD9, GATA6, UPF1, PRRG1,
OCRL, ZNF334, CTNNBIP1, DDHD2, DHRS2, EDC4, UBIAD1, SERINC1, TRIM52, GORASP1, NRIP3, OPTN, PRRT3, CCDC102A, OGA, GK, FCHSD1, IGF2BP2, DSC3, GCFC2, VPS54, KIF20A, LPAR2, COA7, FYCO1,
ATRN, DYNLL2, THG1L, ARHGEF16, CTDP1, SH2B1, RPUSD1, NBR1, NKIRAS2, PROSER3, KMT5B, KCNN4, FNBP1, DNMT1, KCNH8, DNAH17, ASF1A, FNIP2, IFT54, HCCS, SKA1, ZNF619, TFAP2A, EPM2AIP1, PJA1,
CEP15, B2M, SYTL5, H4C15, DEF8, ZNF426, SPTBN4, SERPINB9, SLC25A27, ZNF229, LXN, MACROH2A1, FAM131A, VRK2, SERPINB1, TTK, TACC3, IQGAP3, ARHGAP10, EMILIN1, RGPD1, BUB1, CSNK2A2, PDPR, NCAM2,
CC2D2A, MDC1, PEX13, LRRK1, KIF13A, AK1, SNRPD2, ACAA2, TUBGCP3, SLC16A2, OTUD5, ZNF227, CIZ1, DOT1L, YPEL3, PAIP2, PRKD3, PGR, FAM222A, ARID1B, DYNLT3, LIN9, CASC3, KLHL36, LMNB2,
CMTR1, FAM168A, NARS1, CDK12, PTGES2, ATF3, CCDC149, HAUS1, RAPSN, OVOL3, MEX3C, UBL3, COG1, MARK2, DDX5, MAPRE2, TMSB15B, RHPN1, EPCAM, POLR3E, FGFR1, KLHL24, WDR45, DNMT3B, HOMER2,
RUNDC3B, GHDC, SOX2, LASP1, EXO5, ZNF91, ERN1, GOLGA2, KLF11, MAGEH1, TSEN15, SALL3, ID4, ZNF433, PBXIP1, BRPF3, ZNF205, KLK6, GOLM1, LZTS3, HDAC5, ZNF761, ZNF85, WIZ, ACTL6A,
DCPS, PHLPP1, CFAP99, CDH10, MSL3, OAS3, ZSCAN16, SOX4, SSRP1, FKBP5, BMS1, VDAC1, ENGASE, FOXF2, DNAJC16, CYLD, MRPS26, SETD1A, CHMP1B, RAI1, ITSN1, ABCB7, NXT2, ABCB1, CTSV,
HPSE, CLEC16A, DDX46, UHRF2, KAT2A, ZNF701, NMT2, STAT5B, BORCS8, MYH14, ADAMTS1, ATP6V1C1, RNF128, GPATCH1, RTTN, MTMR1, CORO6, ARID5A, PDK2, ELL, TFDP2, ALKBH3, UBN1, SLC35A1, SPTAN1,
CCDC50, TAPBP, ZNF518A, ZMYND11, ACO1, PPP1R9B, GJB7, CLSTN1, BRD8, ZNF22, PPP1R16A, HLA-E, SLC19A1, MARCHF5, GGACT, DYRK1A, EDA, PHF8, IRS2, MMP1, ZNF283, PINK1, STOM, PMP22, THBS2,
UQCC3, TANC2, SEZ6L2, WAC, GLI4, EIF3J, SENP2, BSDC1, AARS2, MAF1, SHCBP1, LHB, GABPB1, ACOT4, VDR, XRCC1, PRDM2, CREBRF, SPIN3, SEMA6A, DLX4, H1-2, UBE2Z, TUBB3, GOLPH3L,
PARP14, ERCC6L2, DYNC1I2, PCNT, RNMT, PPP2R2C, HSPA4, MECOM, ZNF320, OCIAD2, ZKSCAN2, RBP7, PRR11, RIPK2, WFS1, DYRK1B, HNRNPUL2, SRSF2, MORF4L2, SNAPC2, PIK3C3, RNF40, GPKOW, ZIK1, ZKSCAN4,
ZER1, ARFGEF1, ZNF888, CRCP, SYVN1, HERPUD1, IZUMO4, YY2, SS18, ARHGEF1, JMY, NDC80, GEMIN6, FZD6, TLN1, HEXB, PARP4, APBB1, SLC35E2B, FAM53C, OSBPL1A, UBE2Q1, UBE2D4, MMADHC, NPEPL1,
MCOLN1, RAD50, SPSB4, BCL6, DDX60L, LTN1, HYLS1, ZNF700, CEP152, QPCT, MLH1, UBE2J1, HNRNPAB, HS1BP3, ELP2, LIPH, RHOB, GAK, VASP, TKTL1, MRPL54, SLC39A6, SLC36A1, STXBP2, ACAP3,
GTF2B, QSOX2, GRIPAP1, PRR12, RAD54L2, HGH1, DNAJB2, PLEKHM2, KIAA0319, SUGP1, CASP3, ARHGAP21, IFI35, MAPKAPK2, PRX, ARCN1, CDK11B, PUDP, STK10, NCAPG, CCDC112, TES, SLC35A2, RNF44, LRP2,
RAP2A, FAN1, WASHC2A, CRBN, ZBTB10, FAM219A, TMEM59, DYM, MCM6, BRD1, CBX8, TCHP, OTOA, ERAP2, INPP5E, SYPL2, CENPA, BCAN, SAAL1, CLPX, PRNP, ATAD3B, ZNF276, EPHA7, FBXO3,
STK24, GUCY1B1, CPE, USP38, ZNF682, ANKRD11, MMS19, ZMYM6, NSMCE4A, RELCH, TAF4B, HOOK2, SNAPIN, SLC9A7, ZYX, CLDN12, H2AC6, RAB3GAP1, SMC4, SKA2, SNX33, CHMP6, PM20D1, CREBL2, P2RX5,
FYTTD1, TRO, ZNF28, ZBTB38, TFCP2L1, ZNF43, ABCA7, LONP2, PLEKHM1, CDH18, GTF3C3, OR6B1, MON1A, CDCA7, MLLT6, COBLL1, TJAP1, CBL, UBE2E3, DHX16, FBXW9, ARL6, PRMT3, PROS1, ITGA3,
PEX11B

Down-regulated or lower (1223):
LZTS1, EIF2S1, ST13, UQCC1, NCDN, CKAP4, IFI44L, PTCHD4, RAP1B, ACER2, FZD1, DDX17, HOXB4, MYD88, HSPA1B, NTMT2, PGBD5, ZBTB1, BBOF1, SALL2, ATP5MC2, IL17RA, SPTLC2, MAF, MTRFR,
LZTS2, XPO7, KCNJ8, NUP50, SDC2, SAT2, CDCA4, CDCA2, BCR, CAND1, HDHD5, PRR14L, MARCHF9, FDXR, XRCC6, NRXN3, ISG20L2, RRP7A, WARS1, METTL17, METAP1, ING1, LAMB1, COL2A1, KIF1C,
USP14, REEP4, CIPC, ARMCX2, KMT5A, PITPNA, UNC5D, SMOX, SLC16A9, HASPIN, FAM120B, VPS53, HMGA2, EML1, PLA2G3, BST2, KCTD8, PPHLN1, SOX9, SBK1, HAUS4, RGMB, ARHGEF25, ACADVL, NELL1,
ZNF583, RIC8B, TCF20, STPG1, JOSD1, SHMT1, PRAG1, LHPP, CDH19, FOXA1, CDH11, L2HGDH, STON2, KCNMB4, NIPSNAP2, GDNF, MIMS2, ST3GAL1, FN1, EIF1AX, HOMEZ, BCAR3, DCBLD1, PACC1, TMT1A,
FLRT3, SLCO3A1, GPCPD1, RIPPLY2, MIURF, CXCL12, SPRR2F, GRAMD4, TOX, NEK9, PSAT1, COL5A1, GABARAP, CDC42SE1, CDH15, ADSS2, XPOT, EARS2, RNF41, GATC, RGS16, ADGRA2, GALNT14, TTC28, FASN,
TXLNG, SLC43A2, COL4A2, HMGCS1, SF3A3, SMCR8, TENM4, SP9, NCOR1, CYFIP2, WSB2, CCDC59, MTARC1, FERMT2, HADH, MAT2A, CBX2, P4HA1, MDK, UBR7, HPS4, CERK, PHACTR1, DARS2, EIF5AL1,
PKNOX2, FKBP14, AREL1, NAB2, PRKAB1, CD24, AK4, DMKN, SNCAIP, PARP2, GSTT2B, COL6A2, WRAP53, SLC25A3, G2E3, CHEK2, ADGRG2, DHRS4, ZBED1, LYPD1, TDG, TRHDE, LGR5, JAG2, BMP2,
KIF26B, TRIM65, STEAP1B, APEX1, INTS9, GNAZ, TSPAN2, PNMA1, KANSL2, RTCA, UNC13A, LOX, TSC22D3, SPARC, RAB31, GFRA1, PWP1, TMBIM6, SLC6A15, PABPN1, SRRT, SLC25A21, RACGAP1, TFCP2, TMSB4X,
RUNX1T1, SLC24A3, MMAB, CXCR4, RPS4X, NRDE2, DDIT4, HOXA10, DCAF4, CCDC8, GSTZ1, ZNF624, FKBP11, MYO10, ALKBH5, AURKB, CHURC1, RNF167, PAQR5, MLH3, POU2AF3, CNIH3, PPFIA2, POLR1A, FLRT2,
HIBADH, DHCR24, TENM3, TNFRSF10D, HSPA1L, NUP210, HMGN2, NAP1L1, PNPLA6, LMF2, PPP3CC, LETMD1, STX2, ODR4, FOXO3B, MED11, SLC25A1, PCGF6, MTCL2, RTL6, COXFA4L2, PRKCQ, CCT6A, MAPK8IP2, PIK3R2,
LIF, MED9, PDGFRL, BMP1, B3GAT1, NDEL1, DDX24, LOXL2, NF2, VASH1, SCO1, TRIM9, FCGBP, ZNF536, GSKIP, TIMELESS, SYNDIG1, LLGL1, HPDL, PDXP, LYSET, RHNO1, ADAMTS5, HOXC9, PDE9A,
GSE1, EVL, PCK2, SAMD5, VAMP2, HOOK2, SLC39A9, PRDX3, BTG1, EPRS1, TMEM50A, CLUH, CXCL16, CCDC25, YY1, PTGES3, ZNF287, PSMD5, SLC16A14, AFF3, BTBD6, KCTD9, VAPB, TMEM116, ITPRIPL2,
EIF2B2, RANBP1, ZNF141, NBDY, NOP2, TRMT2A, HOXA5, SIX1, CSNK1E, ELP5, UAP1, RPF2, FOLH1, ISM1, ZNF354C, TMTC1, PPP1R3B, ANKFY1, INSIG1, DRAM1, NNT, SLC20A1, DLGAP3, SGSM2, CELSR1,
SEC23A, ZNF286A, MSRB3, TMEM181, PAFAH1B1, GALNT2, CERCAM, TOMM34, GEMIN4, CHODL, SAMD11, EXTL3, PTP4A2, PHF20, SLC25A11, TULP3, ZBTB25, EIF3L, CD99, PIMREG, ZNF503, SHC2, CA12, GRM8, SCARF2,
SOCS2, BMP7, COX10, MYOM2, PDK3, LONRF1, BLOC1S2, RPS8, ACAD10, LPCAT1, TRIM16, MRM3, TRIB1, EPN2, MYH10, EFNB1, ANKRD54, CNTROB, NDNF, MEST, TIMCC, CNRIP1, L3MBTL2, PSMC1, NIPSNAP1,
HNRNPA1, ZNF596, CAPN1, KBTBD11, GPHN, FHIP2B, MLEC, COCH, FAM216A, TCEA2, TRIM73, RBFOX2, COLGALT2, NYNRIN, RPLP0, LONRF3, SCMH1, ZNF219, FDFT1, GALC, GID4, BHLHE40, STC1, COL9A3, TDP1,
TBC1D15, FBXL7, HSPD1, SFPQ, RBM23, ITGAE, LRRC17, SNRPE, LYRM2, YWHAE, CBX6, COMT, RGS3, TXNRD1, SLC38A4, IMMP2L, TOMM22, ITGA9, PLS3, LIMK2, GLS2, PPM1F, JCAD, GGT1, SLC25A29,
TP53, EFEMP1, MIS12, ERICH1, CYB5R3, TRMU, ARRB2, TMEM243, PCDH17, TTC38, SPRING1, PRPF8, SHISA2, AKAP10, FKBP3, SUPT16H, PHLDA3, DOCK5, RIMKLA, SLC39A14, PPM1H, MMP16, FBXO21, ACTA2, DCAKD,
MPRIP, TTLL12, GJB2, PRORP, OXA1L, SC5D, DENR, UTP11, M6PR, PAGR1, MMP14, FABP5, SLC12A7, PRKCH, CZIB, SCUBE1, PLPBP, USP44, HSP90AA1, KIAA0930, INA, EPHA4, NHSL1, DCTN6, CHST11,
SNRPD3, DMTN, ARHGEF2, SLC25A17, OXCT1, TSPYL2, ZNF395, HOXC12, DEGS1, STC2, DVL2, R3HCC1, KPNA6, TMEM143, TSPAN7, PDE3A, MLLT11, GOLGA8B, KDM6B, NLGN2, BRI3BP, HS3ST3B1, AASS, RERG, STXBP6,
ZNF551, FBN2, NUMBL, BCAT1, DPYSL2, USP5, PCDHB16, PFAS, LRATD2, LLPH, TWIST2, DLC1, ASIC1, LRIG3, SYT1, GALP, FAR2, PSMA6, HAUS2, LOXL3, YARS1, SECISBP2, PISD, SORBS3, LIMA1,
IFI27L1, MINK1, CCDC51, HOXA6, AFF2, GMPR2, TNFRSF10A, GCN1, ZC3H14, SCD, PTCHD1, SNRPA1, P3H3, PITHD1, EIF5, TMEM97, LDLR, POLE, ATPAF2, INF2, MAPK12, SGCD, MSX2, XYLT1, EPB41L4B,
BACC1, PAPOLA, TMED10, PFN2, GATM, ZNF8, NID2, PSEN1, CHD3, NALCN, CLU, ENPP2, INSM1, ENO2, PPP2R2A, MTHFD1, IVNS1ABP, PHC1, CALM1, FLII, HSPA9, SARAF, TRIP10, YBX3, LIX1L,
EMID1, CTSB, TARS1, PLXNB2, SCIN, MICU3, SLC35D2, NCAPH2, ID2, SYT6, KHDRBS3, SARNP, LPL, ATXN7L3B, XPNPEP3, ISG20, LSAMP, TTC19, PCNX4, CDPF1, PARVB, UBE2L3, CA5B, AGPAT5, ZBTB4,
YBEY, NVL, GTF2H3, SLC7A2, MYO1E, ARRDC4, SULF2, MAGOHB, BNIP3L, VEZT, DLST, DERL2, RPAIN, DACT1, SPOCK1, MOV10, SUDS3, ITIH6, LRRC61, FERMT1, SULT4A1, ID3, BCL11B, RFLNB, CERS1,
TIGAR, CNNM1, FBXO25, FBXO32, FAM234B, LTAP1, ZDHHC11, CLMP, CHTOP, PARP1, MED31, HSP90B1, NLRP4, ALDH3A2, PLEK2, EIF3D, VRK1, DNAJC14, DCLK1, CLN8, NDRG1, CARMIL2, PPP1R10, PELP1, ST6GALNAC3,
KIF13B, SORCS1, WBP11, RHBDD3, CMAS, CAMKK1, HMGCLL1, MUSK, KCNK2, FOXG1, RBBP7, TMEM183A, CSGALNACT1, CYP2J2, LPCAT3, DNM1L, ACTN1, PCCB, CCDC85C, NXPH4, CPT2, PMS2, SACK1G, NFKBIA, NUP88,
VPS37A, TSPAN12, RBM8A, COPS3, GSTP1, CRK, NDC1, NABP2, THNSL1, HOXC11, CHST3, PPP4R3A, PCP4L1, CTDNEP1, NDUFC2-KCTD14, SMOC1, CRKL, DNAJC8, MYH9, MMAA, ID1, GSTA4, GAS6, STMN3, RNF157,
SLC6A8, COQ6, GPR85, EIF4A1, ITGA8, KLHL22, GPRC5A, TRIOBP, TVP23B, DHX33, JAG1, XRCC3, B4GALNT3, PDZRN3, IGDCC4, POLR1B, TMTC2, NACA, CYB5D2, ETFDH, ENTPD4, AIFM2, CALU, GABARAPL1, SLC7A5,
PBK, ANGEL2, FOXM1, ESYT1, COL6A1, LHFPL3, NEFM, NCBP3, PLOD2, SGK3, LIMCH1, IFITM1, TMED4, CCND2, UBTF, RFTN1, SHMT2, KRR1, STX8, GNG4, SERTAD4, PPP1R12C, NXN, CYB5D1, MRPS35,
SULT1A1, PSD3, DEAF1, WDR81, SULT1C4, AMOT, MBIP, RTN1, PARM1, DLX1, BAZ1A, LDHA, FCF1, FAM120C, ACLY, AKT1, CCAR2, PGAM5, ALDH2, ESCO2, TRAF3, PLCXD1, ZNF18, ASCC3, RPL22L1,
UBE2G1, MAL2, TBCE, FGF13, CCBE1, ELOVL6, COL14A1, YWHAH, TSPAN11, ACOT2, ABCA3, SLC1A3, ZNF324B, SCN4B, CDK4, RNFT2, GREM2, ZNF268, FOXB1, DLX5, UBE2N, PEMT, SLC2A10, CCDC106, PLD5,
ADORA2B, C1QBP, BTBD2, PHTF2, TNFRSF6B, ALDH1A2, NCOA3, RPS6KA5, PAPLN, LIN52, TRMT10C, TMEM106C, DDX47, RBBP4, RXYLT1, METTL16, PAX9, STK31, GPN3, LRP8, DDB2, KICS2, HMGN5, OTX2, DLAT,
ZSWIM7, RPL22, DRC3, IDH2, SH2D4A, MTURN, TTC8, FXR2, ZNF84, HSPA8, SPATS2, ZNF26, C1QTNF6, EGLN3, MOAP1, EBF4, TAX1BP3, RAB2B, ERLIN2, ACO2, SLC16A13, KCTD10, DAZAP2, RAB15, BAX,
EXD2, IARS1, ENO3, PTCD3, OTULINL, LTBP3, UCP2, ACYP1, IRS4, PEX26, GLI2, DNAJC6, KPNB1, PHYKPL, SPAG7, CARS2, TMCC3, ADIPOR2, MPG, CAMKK2, INPP5B, NRCAM, CENPV, TRIAP1, BRMS1L,
TSTD1, ALDH1B1, SLC39A1, PITPNB, MANEAL, B4GALT5, PYGL, POLA1, C1D, RILPL1, LRPPRC, TSPO, SERPINE2, UBE2QL1, CHMP4B, ZFYVE21, MARK3, PHB2, MRPS15, CPNE7, TSR1, LIN7A, RNF215, HSPB1, ZFP36L1,
ZNF532, PLD2, TRAF5, KIAA0753, LEPROTL1, HHIP, TNFRSF10B, NAT8, GXYLT1, FMNL3, SRR, TMEM229A, TRABD, RAN, TCAF1, SINHCAF, MEOX2, PLEKHG3, LMTK1, RAB38, EXT1, SH3BP1, VCAN, PFKP, C2CD2,
AP3B2, CDK2AP1, SNAP25, MCPH1, PLCB2, MYBBP1A, MSMO1, HOXB6, B9D1, DHX9, ZNF329, HACD3, LRRC41, PA2G4, SPON1, PCYOX1L, GAPDH, UBE3B, PACS2, TRIM71, DAND5, SOX11, ZNF850, SART3, BTF3L4,
PLAT, NELL2, EBF2, PCDH20, ATF4, GPR137B, MLXIPL, VPS33A, GSC, GPBP1L1, ERP29, GABRB3, ABR, TRIM35, PRPSAP2, HIP1, PHGDH, MTA1, FGFR2, GID8, CABIN1, RAB34, LYPD6, CNTNAP2, PTPRZ1,
STRN3, APOBEC3C, TMEM69, PKIA, CLTCL1, TM7SF3, DLGAP1, TC2N, ASS1, RIN3, TARBP1, FAM219B, YEATS4, CAPN2, C8orf58, PLD6, ELP3, KREMEN1, IDI1, HSPA1A, KDM6A, LIMD2, RANGRF, SMAD6, ENTPD5,
FAM149A, ENPEP, GATA4, TRIP6, FKBP10, JPT2, LRFN4, SREBF1, LRRC8D, NRM, MGST1, COLEC12, ASAH1, CALCB, PCM1, PRRX1, CCDC88C, ASNS, UBL4A, FDPS, SENP1, FZD9, ALG6, PHF23, CRELD2,
ZNF362, ANKMY2, SNX6, SRRD, SPRYD4, TMEM179, CCNB1IP1, NTN1, DNTTIP2, OGDH, POLR3D, MN1, THSD7A, DDX55, MTMR7, VPS29, APOBEC3F, PLSCR3, KANK2, FADS2, DYNC1H1, SNCA, TOB2, ZDHHC2, ALDOC,
PGF, TYMS, REEP2, LARS1, MED6, CERS6, CDK16, CS, FERRY3, PDPK1, FSTL1, PBX2, TMEM107, SNAP29, USP11, ERI1, PRDM4, NECAP1, GNPAT, MXRA7, CDK18, E2F7, SRP54, ZZEF1, SSH1,
CLDN11, GPS2, NSUN2, KRT8, INTS10, SELENOP, DDTL, VAV3, TOX3, AP1S2, SHLD2, ZCRB1, TECPR2, MAPK1, TNPO2, GLMN, POMGNT1, DBT, RABEP1, SH3BGRL, ATXN10, TXN2, CNN3, SLFN12, CABLES2,
ZNF692, GDF11, ARV1, SNW1, PDIK1L, MTUS1, ADM2, METTL3, ZFAND2A, TOP3A, CNOT7, FLT3, SACK1H, PATZ1, PINX1, UBASH3B, NKX3-1, NCKAP5, EIF2B1, LRRC42, MDM2, MVD, LY6G6F, EDA2R, CLN5,
EPPK1, RPS26, IFI16, DRG2, MFHAS1, ZNF335, DCXR, HSCB, RPL26, GLOD4, ELAC2, TMEM121, SQLE, FOXA2, SLC11A2, HOXB9, BHLHE22, TFB1M, ARPC3, TACC2, BCL7A, NBPF15, ANKRD9, STING1, SREBF2,
PLAGL1, CNTN4, NAA38, SFRP1, PNMA2, RND2, ZNF410, SMG6, HOXC4, TCFL5, KLF10, SLC47A1, PAFAH2, TNKS, PPFIBP1, TMEM79, NUP107, SCARB1, ASTN2, MTMR9, BMP4, NEFL, ADGRE2, MYCBP, ARHGAP44,
PXMP2, RGS17, ATP6V1B2, MPDU1, DYNLT2B, ZCCHC12, RPAP2, NUDT14, CPSF2, EIF4B, TMEM100, MYL6B, RPL6, MICA, DUSP4, C1S, UTP20, CDC42BPB, PPY, TRIP13, BTG2, METTL8, LAYN, GON7, EMG1,
CBX5, DDR2, ARL4A, PIM2, PTGER2, SENP3, BIN3, RAMP2, EIF2S3, COA8, TUSC3, SOX7, PRKAG1, PDGFD, EIF3B, MAP2K4, CHMP7, SRFBP1, SLC25A37, LDHD, FOXN3, IGFBP5, ALDH6A1
